Gene set: Bisacodyl-1750 mg/kg in CMC-Rat-Intestine-1d
Species: Rattus norvegicus
Database: Enrichr library DrugMatrix
Set type: genes differentially expressed in rat or human cells and tissues after a compound
Resource: https://ntp.niehs.nih.gov/drugmatrix/

Up-regulated or higher (322):
Abhd2, Acsl3, Acsl5, Acta2, Adamtsl4, Adipor2, Adra1b, Agpat1, Agpat2, Agrn, Ahcy, Ak3, Akr1a1, Akr1b15, Amy2-ps2, Anxa2, Apoa1, Apobec1, Arcn1, Arid2, Arpc1b, Arrdc1, Asic3, Asxl1, Atosb,
Atp2b1, Atp5f1d, Atp5mc1, Atp5mc2, Atp5mf, B3gnt7, Baat, Bag1, Bsg, Bst1, Btg2, Bzw1, C1qbp, Camk2b, Capg, Capn15, Ccl17, Ccl2, Ccr5, Cd63, Cdc42ep5, Ceacam1, Cebpd, Cela1, Cfi,
Cfl1, Chst10, Cideb, Cisd3, Cldn3, Cldnd1, Clps, Clta, Clu, Cnn1, Copg1, Cotl1, Cox5a, Coxfa4l3, Cpa1, Cpb1, Cr1l, Ctrl, Ctsc, Ctss, Ctsz, Cxcl16, Cycs, Cyp3a18, Cyp3a9,
Dapk1, Ddx39a, Dgat1, Dgat2, Dnajc3, Dpp4, Dsp, Dstn, Dusp2, Eci3, Eef1g, Eef2, Eif2s1, Eif3a, Eif4a1, Eif4e2, ELA2, Elovl1, Enpp3, Eps8, Eps8l2, Etf1, Etfb, Ethe1, Ets2,
Ewsr1, Faap24, Fam120a, Fh, Fkbp5, Foxa3, Frk, Fth1, Galnt2, Gda, Ggh, Ghdc, Gjb1, Gldc, Gmfg, Gp2, Gpx2, Gstt3, Heph, Hmga2, Hmgb1, Hmgb2, Hsd17b12, Hsd17b2, Hspa5,
Hypk, Ibsp, Idh3a, Idi1, Ifngr1, Il18, Inhbe, Isyna1, Itgb1, Itgb4, Jtb, Kcna2, Klf4, Kmt2b, Lamp1, Lamtor1, Lcn2, Lcp1, Ldha, Ldhal1, Lgals3, Litaf, LOC120101643, Lrpprc, Lsr,
Lyar, Macroh2a1, Mag, Mal2, Manf, Mavs, Mcl1, Mcrip2, Mdh2, Mgat3, Mgp, Mif, Minpp1, Mpp1, Mrpl17, Mrto4, Msmo1, Muc13, Muc17, Ndufb7, Ndufs2, Ndufv2, Nedd4l, Nherf1, Nlgn2,
Nme1, Nme2, Nop10, Npm1, Nptxr, Nsa2, Nt5e, Nudc, Nupr1, Orm1, P4hb, Pabir1, Pcsk7, Pdcd6, Pdia4, Pdlim1, Pecr, Pgam1, Pgk1, Pgs1, Pitpna, Pkib, Pklr, Pkp2, Pla2g1b,
Plac8, Plat, Pld2, Plec, Plekhb2, Pmm2, Popdc2, Ppm1f, Ppp3r1, Ppp4r3a, Prdx1, Prelid1, Prkg2, Prpsap2, Prr13, Psma1, Psmc1, Psmc2, Psmc4, Psmd11, Psmd2, Pts, Pttg1ip, Rab11a, Rab17,
Rab24, Rai14, Ran, Rassf4, Rfk, RGD1565157, Ripk3, Rmdn3, Rnasel, Rpl10, Rpl10a, Rpl29, Rpl32, Rpl35a, Rpl6, Rps15, Rps17, Rps5, Rps7-ps20, Rrp7a, S100a10, S100a4, S100a9, S100g, Sars1,
Sc5d, Sdcbp, Septin2, Serp1, Serpini2, Sert1, Sgta, Shmt2, Slc15a1, Slc16a1, Slc16a3, Slc19a1, Slc25a3, Slc39a4, Slc3a1, Slc3a2, Slc44a4, Slc7a9, Slc9a3, Slpi, Smad5, Sod2, Spcs3, Sptbn1, Sqor,
Srm, Ssr2, St14, Stat3, Sumo3, Tac1, Tacr1, Taldo1, Tars1, Tff3, Tfg, Tgfbr1, Tmbim6, Tmed10, Tmed2, Tmed9, Tmem97, Tnf, Tnfsf12, Tomm22, Top1, Tpm4, Tpsb2, Tpt1, Trim27,
Trnt1, Trpv6, Tspan8, Ttn, Tuba1b, Uap1l1, Ubqln4, Ucp2, Uqcrh, Usp14, Vmp1, Vps51, Wsb2, Yars1, Ybx1, Ywhae, Ywhag, Zc3h15-ps3, Zfhx4, Zfp36, Zfp638, Zg16

Down-regulated or lower (278):
Selenof, Sub1, Cmbl, Brox, Dlat, Eif5, Fgf9, Mcee, Msl1, Dync1i2, Shisa5, Nnt, Adora3, Tff1, Rps19, Ndufb11, Psme1, Mrpl28, Ankrd10, Itm2c, Dpyd, Clic5, Atp1b1, Col6a3, Ms4a7,
Fhl1, Myh9, Cdh1, Kgd4, Enpep, Mtch2, Cdh17, Ccni, Fhl2, Pmp22, Laptm4b, Rnpep, Cept1, Tmpo, Scn7a, Pigr, Dcn, Zfx, Plin3, Calml4, Ttyh3, Ddx27, Dlg1, Ptpa, Mgst1,
Pyroxd2, Psmb7, Ankrd13c, Ppa1, Atp5po, Maf, Epcam, Use1, Vim, Jchain, Tppp3, Emc3, Txnip, Pfdn1, Fuom, Lyz2, Hopx, Ptpn18, Btf3, Ywhah, Mrfap1, Slco2b1, Tpm2, Eln, Sar1b,
Si, Uqcrc2, Dnpep, Mrps7, Hadh, Rps3a, Lgals3bp, Sft2d1, Tbca, Tmem205, C1qc, Rnf128, Igfbp3, Sparcl1, Cav1, Ei24, Sephs2, Nfe2l2, Cxcl12, Tubb4b, Ugdh, Mrps25, Acp5, Camk2n1, Macrod1,
Hpgd, Grpel1, Pitpnb, Tcp1, Calm2, Mrps12, Wdr13, Tfam, Pnpla2, Ncoa1, Nid2, Pdlim3, Dnajc15, Postn, Srsf11, Sdhb, Pbld1, Mat2b, Tagln, Tspan3, Atp5mc3, LOC100910973, Aoc3, Mrpl15, Uba2,
Col18a1, Gstp1, Yipf1, Tmod3, S100a16, Gsta2, Arf4, Selenop, Slc34a2, Arl2bp, Hspe1, Rbm39, Tns1, Col4a5, Psmb10, Sdf2l1, Snx33, Pgcka1, Prap1, Rps6, Psmb9, Sycn, Tmem14c, Mrps5, Coa5,
Tmem176a, Plcg1, Tfrc, Ddc, Sf3b2, Ndufa5, Ubl3, LOC685548, Egln1, Manbal, Myadm, Plpbp, Pnp, Pole4, Stap2, Rnase4, Cldn7, Ankmy2, Sdf4, LOC690109, Stk10, Cox18, Immt, Myh11, Rere,
Pnrc2, Ephx2, Mmp2, Khk, Rarres2, Pgc, Mrps23, Pop5, Slc2a5, Vdac2, Bri3, Stt3b, Txn1, Rpl12, Rps11, Gnb1, Tmed7, Pck1, Camk1, Adh1c, Flna, Hnrnpm, Mtarc2, Lgals2, Cisd1,
Dnase1l3, Cul3, Slc5a1, RGD1564906, Eef1b2, Gadd45a, Zfand6, Sparc, Cd74, Npc2, Ppp1cb, Aldh18a1, Aadac, Ergic1, Srsf5, RT1-Da, Bcas1, Nap1l4, Cavin2, Fabp1, Slc12a2, Tmem256, Tmlhe, Rps20, C1qa,
Ltbp4, Ctbp1, Dhrs11, Maob, Anpep, Cox7a2l, Lage3, Afg3l2, Fxyd3, Ube2b, Fabp2, Cops4, Mrps24, Rnf114, Ugt2b7, Maf1, Akr7a3, Igfbp5, Bpnt1, Rpl39, Tceal9, Mrpl16, Lad1, Dram2, Col6a1,
Tmt1a, Pcbp1, Cyp17a1, Cox7b, Hspa8, Cops9, Septin4, Zfp36l1, Mpnd, Mpc1, Mrpl9, UGT1A6, Rtn1, Rpsa, Glod5, Lamtor2, Cdc50a, Btbd1, Smim14, G3bp2, Auh, Rpl23, Cnn3, Akr1c14, Rnf5,
Ndufb8, LOC366772, Mrps33
